Organism: Homo sapiens
Source: Harmonizome dataset Carcinogenome Chemical Perturbation Carcinogenicity Signatures
Set type: small molecule perturbation
Association: gene-small molecule perturbation associations by differential expression of gene following small molecule perturbation
Measurement: gene expression by L1000 assay

Increased expression (18):
HERC6, GNAI1, IKBKE, UBQLN2, MLLT11, TBP, FZD7, ANO1, PNKP, CNPY3, ABCC5, POLE2, PMM2, TIAM1, MYLK, TCFL5, CEMIP2, SFTPB

Decreased expression (23):
IARS2, CCNB2, CCNB1, CD320, GDF15, LDHD, CASP7, HERPUD1, OXA1L, GOLT1B, TP53BP2, ITFG1, NGRN, TARBP1, CALML4, CDC20, ATP6V1D, DHRS7, TM9SF3, NRIP1, LSM5, INSIG1, FHL2

Set: CRCGN013_HEPG2_24H:C14
toluene diisocyanate 20.4 um perturbation at 24 h in HEPG2 (Carcinogenome)
